# BRD-A17065207_-666_HEPG2_6.0_h_10.0_um

Organism: Homo sapiens
Source: Harmonizome dataset LINCS L1000 CMAP Signatures of Differentially Expressed Genes for Small Molecules
Set type: small molecule perturbation
Association: gene-small molecule associations by differential expression of gene following small molecule perturbation
Measurement: gene expression by L1000 assay

Increased expression (47):
FKBP11, HPGD, INHBE, 1060P11.3, ARHGAP29, THBS2, FGG, FTH1, NIBAN1, CEACAM1, PSPH, GARS1, TBL2, COPB1, SEC24D, ASNS, DNAJC12, MTHFD2, SLC7A11, APOD, TMED2, SARAF, DDIT3, MYO10, LRRC17,
CREB3L2, PDGFRL, SLC35B1, TRAM1, FGB, EIF4EBP1, ABHD4, EIF2AK3, SYT1, KDELR3, UFM1, WIPI1, COPA, CAB39, MANF, DDIT4, HERPUD1, ARF4, GFPT1, KDELR2, DNAJB9, ATF4

Decreased expression (47):
- ABLIM1 (actin binding LIM protein 1)
- AUTS2 (activator of transcription and developmental regulator AUTS2)
- CA9 (carbonic anhydrase 9)
- CCN1 (cellular communication network factor 1)
- CD24 (CD24 molecule)
- CDC42 (cell division cycle 42)
- COL9A2 (collagen type IX alpha 2 chain)
- CXCL1 (C-X-C motif chemokine ligand 1)
- DIPK1A (divergent protein kinase domain 1A)
- EFNB2 (ephrin B2)
- ERBB2 (erb-b2 receptor tyrosine kinase 2)
- FHL1 (four and a half LIM domains 1)
- GBP1 (guanylate binding protein 1)
- GJA1 (gap junction protein alpha 1)
- GLIPR1 (GLI pathogenesis related 1)
- GPX3 (glutathione peroxidase 3)
- HSPA1A (heat shock protein family A (Hsp70) member 1A)
- HSPA2 (heat shock protein family A (Hsp70) member 2)
- HSPB8 (heat shock protein family B (small) member 8)
- ID1 (inhibitor of DNA binding 1)
- IFI6 (interferon alpha inducible protein 6)
- IFRD2 (interferon related developmental regulator 2)
- IGFBP7 (insulin like growth factor binding protein 7)
- KAZN (kazrin, periplakin interacting protein)
- KIF20A (kinesin family member 20A)
- KLK10 (kallikrein related peptidase 10)
- KRT17 (keratin 17)
- MARCKSL1 (MARCKS like 1)
- NACC2 (NACC family member 2)
- PBX3 (PBX homeobox 3)
- PDZK1IP1 (PDZK1 interacting protein 1)
- PLCB3 (phospholipase C beta 3)
- PLK1 (polo like kinase 1)
- PRKCI (protein kinase C iota)
- RHOB (ras homolog family member B)
- RNASE1 (ribonuclease A family member 1, pancreatic)
- S100A10 (S100 calcium binding protein A10)
- S100A9 (S100 calcium binding protein A9)
- S100P (S100 calcium binding protein P)
- SERPINB3 (serpin family B member 3)
- SLC4A4 (solute carrier family 4 member 4)
- SNN (stannin)
- SRSF6 (serine and arginine rich splicing factor 6)
- STK26 (serine/threonine kinase 26)
- TGFB1 (transforming growth factor beta 1)
- TPM1 (tropomyosin 1)
- TRIB2 (tribbles pseudokinase 2)
